# LJP008 MCF7 24H-pracinostat-0.12

Organism: Homo sapiens
Source: Enrichr library LINCS L1000 Chem Pert
Set type: genes differentially expressed after treatment with a drug or compound
Resource: https://clue.io/

Up-regulated or higher (138):
- RASSF2 (Ras association domain family member 2)
- JUNB (JunB proto-oncogene, AP-1 transcription factor subunit)
- S100A6 (S100 calcium binding protein A6)
- TXNIP (thioredoxin interacting protein)
- HSD17B11 (hydroxysteroid 17-beta dehydrogenase 11)
- DRAM1 (DNA damage regulated autophagy modulator 1)
- AMIGO2 (adhesion molecule with Ig like domain 2)
- AREG (amphiregulin)
- PTN (pleiotrophin)
- TPP1 (tripeptidyl peptidase 1)
- ST6GALNAC2 (ST6 N-acetylgalactosaminide alpha-2,6-sialyltransferase 2)
- IFI6 (interferon alpha inducible protein 6)
- IGKC (immunoglobulin kappa constant)
- TFF1 (trefoil factor 1)
- IFI27 (interferon alpha inducible protein 27)
- VIM (vimentin)
- DUSP5 (dual specificity phosphatase 5)
- JARID2 (jumonji and AT-rich interaction domain containing 2)
- C14orf132 (chromosome 14 open reading frame 132)
- DHRS7 (dehydrogenase/reductase 7)
- SYT1 (synaptotagmin 1)
- AKR1C3 (aldo-keto reductase family 1 member C3)
- RAB31 (RAB31, member RAS oncogene family)
- ALDH1A3 (aldehyde dehydrogenase 1 family member A3)
- PHYH (phytanoyl-CoA 2-hydroxylase)
- CDKN1A (cyclin dependent kinase inhibitor 1A)
- RHOB (ras homolog family member B)
- TFPI2 (tissue factor pathway inhibitor 2)
- SYBU (syntabulin)
- SLC26A2 (solute carrier family 26 member 2)
- APOE (apolipoprotein E)
- UBE2L6 (ubiquitin conjugating enzyme E2 L6)
- TMEM132A (transmembrane protein 132A)
- GBP2 (guanylate binding protein 2)
- HNMT (histamine N-methyltransferase)
- GALNT10 (polypeptide N-acetylgalactosaminyltransferase 10)
- MARCKSL1 (MARCKS like 1)
- ANXA1 (annexin A1)
- IFIT1 (interferon induced protein with tetratricopeptide repeats 1)
- PNMA2 (PNMA family member 2)
- GLRX (glutaredoxin)
- AMDHD2 (amidohydrolase domain containing 2)
- LGALS1 (galectin 1)
- CAMK2N1 (calcium/calmodulin dependent protein kinase II inhibitor 1)
- CTSA (cathepsin A)
- CGA (glycoprotein hormones, alpha polypeptide)
- LGALS3 (galectin 3)
- KCNN4 (potassium calcium-activated channel subfamily N member 4)
- ALDOC (aldolase, fructose-bisphosphate C)
- CLTB (clathrin light chain B)
- VTCN1 (V-set domain containing T cell activation inhibitor 1)
- GPRC5B (G protein-coupled receptor class C group 5 member B)
- TBC1D9 (TBC1 domain family member 9)
- STOM (stomatin)
- TKT (transketolase)
- EPHA3 (EPH receptor A3)
- CPS1 (carbamoyl-phosphate synthase 1)
- IRF9 (interferon regulatory factor 9)
- RTN2 (reticulon 2)
- TIMP1 (TIMP metallopeptidase inhibitor 1)
- S100A4 (S100 calcium binding protein A4)
- NEFH (neurofilament heavy chain)
- SRPX (sushi repeat containing protein X-linked)
- RARRES1 (retinoic acid receptor responder 1)
- IL32 (interleukin 32)
- EDNRA (endothelin receptor type A)
- IFITM1 (interferon induced transmembrane protein 1)
- KRT18 (keratin 18)
- SCD (stearoyl-CoA desaturase)
- DNAJC12 (DnaJ heat shock protein family (Hsp40) member C12)
- L1CAM (L1 cell adhesion molecule)
- FADS1 (fatty acid desaturase 1)
- ZFP36L1 (ZFP36 like 1 zinc finger CCCH-type)
- PTGDS (prostaglandin D2 synthase)
- KRT7 (keratin 7)
- ISG15 (ISG15 ubiquitin like modifier)
- TIMP3 (TIMP metallopeptidase inhibitor 3)
- SCGB2A1 (secretoglobin family 2A member 1)
- NR3C1 (nuclear receptor subfamily 3 group C member 1)
- GADD45B (growth arrest and DNA damage inducible beta)
- KIF5C (kinesin family member 5C)
- NEFM (neurofilament medium chain)
- SOX4 (SRY-box transcription factor 4)
- LAMP2 (lysosome associated membrane protein 2)
- TSKU (tsukushi, small leucine rich proteoglycan)
- HCFC1R1 (host cell factor C1 regulator 1)
- PRSS8 (serine protease 8)
- AGR2 (anterior gradient 2, protein disulphide isomerase family member)
- KRT81 (keratin 81)
- MYCN (MYCN proto-oncogene, bHLH transcription factor)
- SAT1 (spermidine/spermine N1-acetyltransferase 1)
- BST2 (bone marrow stromal cell antigen 2)
- GABRE (gamma-aminobutyric acid type A receptor subunit epsilon)
- STMN2 (stathmin 2)
- CD47 (CD47 molecule)
- STAR (steroidogenic acute regulatory protein)
- NLGN4X (neuroligin 4 X-linked)
- MLLT11 (MLLT11 transcription factor 7 cofactor)
- PYGL (glycogen phosphorylase L)
- DUSP1 (dual specificity phosphatase 1)
- DDIT4 (DNA damage inducible transcript 4)
- FLNA (filamin A)
- ELK3 (ETS transcription factor ELK3)
- ABCC3 (ATP binding cassette subfamily C member 3)
- ARHGEF3 (Rho guanine nucleotide exchange factor 3)
- FOXO4 (forkhead box O4)
- ACSF2 (acyl-CoA synthetase family member 2)
- MVP (major vault protein)
- POLD4 (DNA polymerase delta 4, accessory subunit)
- SHANK2 (SH3 and multiple ankyrin repeat domains 2)
- CD55 (CD55 molecule (Cromer blood group))
- NDP (norrin cystine knot growth factor NDP)
- CLDN3 (claudin 3)
- FLRT2 (fibronectin leucine rich transmembrane protein 2)
- APOD (apolipoprotein D)
- TGFBI (transforming growth factor beta induced)
- GNG11 (G protein subunit gamma 11)
- PCSK1N (proprotein convertase subtilisin/kexin type 1 inhibitor)
- HSPA12A (heat shock protein family A (Hsp70) member 12A)
- CFD (complement factor D)
- UCP2 (uncoupling protein 2)
- IDS (iduronate 2-sulfatase)
- ELOVL5 (ELOVL fatty acid elongase 5)
- EIF5A (eukaryotic translation initiation factor 5A)
- S100A14 (S100 calcium binding protein A14)
- PAPSS2 (3'-phosphoadenosine 5'-phosphosulfate synthase 2)
- TNNT1 (troponin T1, slow skeletal type)
- BASP1 (brain abundant membrane attached signal protein 1)
- DHRS2 (dehydrogenase/reductase 2)
- GRINA (glutamate ionotropic receptor NMDA type subunit associated protein 1)
- BTG1 (BTG anti-proliferation factor 1)
- QPRT (quinolinate phosphoribosyltransferase)
- PEX11A (peroxisomal biogenesis factor 11 alpha)
- PMEPA1 (prostate transmembrane protein, androgen induced 1)
- TFAP2B (transcription factor AP-2 beta)
- CORO1A (coronin 1A)
- NDRG1 (N-myc downstream regulated 1)
- CLIC5 (CLIC family member 5)

Down-regulated or lower (85):
ACAT2, ADI1, ASPM, ATAD2, ATF5, ATP5ME, BBOX1, BMP2, BUB1, CA12, CA2, CCL20, CCNA2, CDCA8, CEBPG, CENPA, CENPE, CEP55, CHEK1, COL3A1, CXCL8, DBF4, DLGAP5, DUT, E2F8,
ENPP2, FABP5, FBXO5, FOXM1, GINS2, GPX2, GTSE1, H2AX, HJURP, HMGB1, HMGB2, HMMR, HP, ING3, ITGAE, KANK1, KCNJ15, KCTD12, KIF11, KIF14, KIF15, KIF23, KIF4A, LIG1, LSM7,
LTF, MAD2L1, MKI67, MYBL1, NCAPG, NCAPH, NDC80, ODC1, PBK, PDLIM1, PER2, PLK1, PNN, POLE2, POSTN, PTS, QPCT, RACGAP1, RFC2, SACM1L, SERPINA1, SMC1A, SMC2, SPAG5, SPAG7,
SPC25, SPRR1A, SPRR1B, SUV39H1, TJP2, TMPO, TOP2A, TPX2, TTK, VEGFA
